Organism: Homo sapiens
Source: Enrichr library L1000 Kinase and GPCR Perturbations
Set type: genes differentially expressed after knockdown, knockout, mutation or overexpression of the named gene
Resource: https://clue.io/

Up-regulated or higher (300):
ACTR6, ADAM22, ADISSP, AKAP11, ALDH4A1, ANKH, ANKRD40, APEX2, APP, ARF1, ARHGAP26, ARHGEF10L, ARNT, ASMT, ATN1, ATP1B4, ATP5F1C, ATP5PF, ATP8A1, ATP8B3, ATXN2L, ATXN8OS, AVPR1A, B2M, BAIAP3,
BBOF1, BCAP29, BCAS2, BFAR, BFSP2, C14orf93, C6orf62, CACNA1B, CACNA2D1, CAMK1, CAMK1G, CASQ2, CAVIN1, CCDC181, CD9, CDC50A, CEP41, CFAP46, CFLAR, CHAF1B, CHRNA4, CHST5, CHTOP, CNR2, COL19A1,
COL4A4, COLEC10, COLQ, COQ6, COX6A2, CRHR2, CRNKL1, CSNK1G3, CYP2U1, DAGLA, DDX31, DDX50, DGKQ, DIAPH2-AS1, DLGAP2, DLX4, DMAC2L, DSTN, DTNA, DUSP2, DYRK4, E2F2, EFCAB11, EIF3M, ELOA2,
EMILIN2, EXOC7, F2RL2, F7, FAAP24, FARP1, FBXO11, FCF1, FGF1, FGF22, FIG4, GALR2, GEMIN6, GFOD2, GHRHR, GNAT2, GPR132, GPR153, GPR176, GPR6, GRHPR, GRIA1, GRIK3, GRIP1, H6PD,
HACL2, HAUS7, HDAC2, HDAC9, HEYL, HLA-C, HOXA3, HPX, HSD17B6, HTR2C, HTR4, IFI44L, IFNA7, IGSF1, IL10RB, IL22, INPP4A, INSL5, INSL6, IRAG2, ITIH4, KCNJ10, KCNK2, KIAA1661, KIR2DS4,
KL, KLHL12, KMO, KRT35, LARP7, LATS1, LECT2, LGALS13, LGMN, LHPP, LILRP2, LINC00312, LINC00588, LINC00652, LOC100093698, LOC100506162, LOC100507164, LOC257152, LOC441601, LOC57399, LRP6, LRRC14, LRRC3, LSM14A, LY6G6E,
LYL1, MAS1, MBTD1, MC5R, MCHR1, MCM3AP-AS1, MCOLN1, MCPH1, MEAK7, MED17, MED18, MEPE, METTL25B, MKRN7P, MPIG6B, MTAP, MTM1, MTSS2, MXRA8, MYC, NAA10, NCF1C, NCF4, NCOA2, NEMF,
NME1, NPHP4, NPVF, NR2C2, NTRK2, NUDT7, OGFRL1, OLIG2, OR10H2, OR11A1, OR12D3, ORC5, PABPC1, PALS2, PARVB, PCDHA2, PCDHGA1, PCDHGC3, PCSK5, PHLPP1, PI4K2A, PIAS2, PIK3R2, PITPNB, PKIG,
PLA2G1B, PLA2G5, PLCB1, PLCH1, PMFBP1, PMS2P3, PNPLA4, PNPO, PNRC1, POLM, POLR1E, POM121L9P, PON1, PPP1R37, PRCC, PRDM14, PRELP, PRKCE, PRMT2, PSKH1, PSMD9, QTGAL, RAD54B, RAF1, RASSF2,
RBM12B, RBM3, RECQL5, REV3L, RFX1, RFX3, RGS7, RNF13, ROBO3, RPL37, RPL4, RPL41, RPL7, RPS3A, RPS6KA6, RRP9, RTRAF, SAP30, SCNM1, SCUBE3, SEC14L3, SECISBP2L, SERBP1, SERPINB10, SETDB1,
SH3GL3, SIGLEC6, SIK2, SLC12A4, SLC19A4P, SLC1A7, SLC2A9, SLC35A5, SNX4, SOX2, SPACA1, SPATA31F2P, SPATA6L, SPG11, SPIB, SPON1, SPP1, SS18L2, STAB1, STK10, STX10, TACR1, TAF12, TAOK2, TASP1,
TMT1A, TNS4, TPM3, TRHR, TRIM46, UBFD1, UTP6, VGLL3, VPS13C, WDR55, WIZ, WNT7A, WRAP53, WRN, WRNIP1, XRCC2, YKT6, ZMYM2, ZNF205-AS1, ZNF224, ZNF235, ZNF391, ZNF430, ZNF638, ZPR1P1

Down-regulated or lower (300):
ABCG4, ACAT2, ACD, ACSBG2, ACSL1, ACVR1B, ADAM20, ADAMTSL2, ADCY8, ADNP, AGL, AKAP1, AKAP17A, ALDH1A3, ALG3, ALS2CL, AMN, AREL1, ARL2BP, ATF5, ATF7IP, ATOSB, BBS9, BEX3, BICC1,
BMP6, BTNL3, BTRC, C10orf88, C5, C6orf47, CACNA1S, CACNB3, CAND2, CCDC33, CD1A, CD28, CD3E, CD40LG, CDIPT, CDK19, CDKL5, CDR2, CDX4, CEBPB, CELF3, CETN1, CIRBP, CLCC1, CLCN1,
CLCN3, CLDN4, CLSTN3, CNIH4, CNPY2, CORO7, COX7B, CPLX2, CPNE7, CPT1A, CPTP, CREB5, CRMP1, CSTF1, CYB5R1, CYLD, CYP26B1, DDAH1, DFFB, DGCR5, DLX6, DNAJC13, DNPEP, DPY19L1, DSTYK,
E2F6, EBNA1BP2, ECHDC3, EDAR, EEF1AKMT2, EGF, EHMT2, EIF1B, ELF1, ELOVL5, ENDOU, EPB41L1, ERBB3, ETV7, EXT2, FAM13B, FAM168B, FAM89B, FBXO3, FDFT1, FGD1, FHL5, FKBP14, FOXD3, FOXL1,
FOXL2, G3BP2, GCA, GCC2, GCNT4, GIN1, GLI1, GMEB2, GNPDA1, GPAA1, GRIN2C, H3C12, HAND2, HCG9, HCN2, HEBP1, HLA-DQB2, HNF1A, HNRNPM, HOXD9, HTR7P1, IARS2, IFNA6, IFNAR2, IGF2BP2,
IGLV4-60, IL1RAPL1, IL33, IL3RA, IQSEC2, ITGAE, ITPK1, JUNB, KATNA1, KCNC2, KDM4D, KHDRBS1, KIAA0040, KIF5C, KPNA5, KPNA6, KRT3, KRT37, LAMA1, LAMTOR2, LCE2B, LOC100128640, LOC100506935, M6PR, MAN1A2,
MAP6D1, MAPK13, MAPKAPK3, MCUR1, MED27, METTL3, MID1IP1, MINDY1, MINK1, MMP24, MSL3, MTCH1, MYLK3, NADSYN1, NALF2, NCKAP1, NCOR2, NECTIN2, NELL1, NEUROD2, NPAS2, NPFF, NSL1, NUP93, OGA,
OPRD1, OR52A1, PAGR1, PAK2, PAOX, PARP1, PARP4, PBRM1, PBX2, PCDH1, PERP, PEX6, PHC1, PHF20, PHTF1, PIP4K2C, PKD2L1, PLPPR2, PPP1R17, PPY2P, PRCP, PRDM16, PRKAR1B, PRMT5, PROS1,
PRPF18, PRR3, PSMD12, PTPRN, PYGO1, RAX, RBM17, REST, RETN, RND1, RND3, RPAIN, RPH3A, RPL13P5, RPL7A, S1PR2, SART3, SCAMP1, SCAND2P, SCN1B, SCN2B, SCNN1G, SEC62, SEMA4F, SERINC3,
SF3B3, SH3BP1, SLC11A2, SLC19A3, SLC29A3, SLC44A1, SLC75A1, SLF2, SMARCA4, SMOX, SNCB, SNRNP25, SOX4, SPAG5, SPIN1, SPOCK2, SRRT, SRSF3, SSBP3, STIM1, STXBP6, SUPT16H, TACC2, TAF9, TBC1D2B,
TBC1D30, TBPL1, TBX1, TFDP2, TGOLN2, TMEM147, TMEM151B, TMEM184B, TNFRSF4, TOM1, TONSL, TP53BP2, TPCN1, TRA2B, TRAFD1, TRIM27, TRIM62, TRPC4AP, TRPC7, TSSK1B, TTC21B, TTC9, TUBD1, TUBGCP5, TWNK,
UBASH3A, UBE2M, UIMC1, ULK1, UNC13A, USO1, USP32, USP46, UTP3, VAMP4, VPS8, VSX1, WNT8B, ZDHHC17, ZGPAT, ZKSCAN3, ZMPSTE24, ZMYND11, ZNF212, ZNF764, ZSCAN18, ZSCAN32, ZSCAN5A, ZWINT, ZZZ3

Gene set: CXCR7 knockdown 96h HT29
